Cytarabine (hydrochloride)_HCT15
Homo sapiens, Harmonizome dataset Tahoe Therapeutics Tahoe 100M Perturbation Atlas

Cytarabine (hydrochloride) perturbation in HCT15 cell line (Tahoe Therapeutics)

Set type: drug perturbation
Association: gene-drug perturbation associations by differential expression of gene following drug perturbation
Measurement: gene expression by RNA-seq

Increased expression (100):
- P4HB (prolyl 4-hydroxylase subunit beta)
- GOLGA4 (golgin A4)
- PCBP2 (poly(rC) binding protein 2)
- HSP90B1 (heat shock protein 90 beta family member 1)
- NPM1 (nucleophosmin 1)
- DSCAM (DS cell adhesion molecule)
- CANX (calnexin)
- MYH9 (myosin heavy chain 9)
- HNRNPA1 (heterogeneous nuclear ribonucleoprotein A1)
- GBE1 (1,4-alpha-glucan branching enzyme 1)
- PABPC1 (poly(A) binding protein cytoplasmic 1)
- ZNF292 (zinc finger protein 292)
- SLC7A11 (solute carrier family 7 member 11)
- TXNRD1 (thioredoxin reductase 1)
- RAD51B (RAD51 paralog B)
- TAF15 (TATA-box binding protein associated factor 15)
- TM9SF3 (transmembrane 9 superfamily member 3)
- TTC3 (tetratricopeptide repeat domain 3)
- ANKRD11 (ankyrin repeat domain 11)
- CSDE1 (cold shock domain containing E1)
- DIAPH3 (diaphanous related formin 3)
- RRM2 (ribonucleotide reductase regulatory subunit M2)
- HSP90AB1 (heat shock protein 90 alpha family class B member 1)
- TMF1 (TATA element modulatory factor 1)
- ZFAND3 (zinc finger AN1-type containing 3)
- NUP58 (nucleoporin 58)
- AKAP9 (A-kinase anchoring protein 9)
- OGA (O-GlcNAcase)
- TNKS (tankyrase)
- YEATS2 (YEATS domain containing 2)
- ZNF638 (zinc finger protein 638)
- HELZ (helicase with zinc finger)
- SETD5 (SET domain containing 5)
- MAP2K1 (mitogen-activated protein kinase kinase 1)
- SEC31A (SEC31 homolog A, COPII component)
- UBA6 (ubiquitin like modifier activating enzyme 6)
- COPB1 (coat protein complex I subunit beta 1)
- TPM3 (tropomyosin 3)
- EEF2 (eukaryotic translation elongation factor 2)
- EEF1A1 (eukaryotic translation elongation factor 1 alpha 1)
- KDM2A (lysine demethylase 2A)
- HSPA9 (heat shock protein family A (Hsp70) member 9)
- COPA (coat protein complex I subunit alpha)
- EIF4B (eukaryotic translation initiation factor 4B)
- RLF (RLF zinc finger)
- FHIP1A (FHF complex subunit HOOK interacting protein 1A)
- YME1L1 (YME1 like 1 ATPase)
- DYNC1H1 (dynein cytoplasmic 1 heavy chain 1)
- WDR26 (WD repeat domain 26)
- MYL6 (myosin light chain 6)
- KMT2C (lysine methyltransferase 2C)
- CNOT1 (CCR4-NOT transcription complex subunit 1)
- SMG1 (SMG1 nonsense mediated mRNA decay associated PI3K related kinase)
- ASCC3 (activating signal cointegrator 1 complex subunit 3)
- NBAS (NBAS subunit of NRZ tethering complex)
- GFPT1 (glutamine--fructose-6-phosphate transaminase 1)
- ATAD2 (ATPase family AAA domain containing 2)
- LUC7L3 (LUC7 like 3 pre-mRNA splicing factor)
- SRP54 (signal recognition particle 54)
- BIRC6 (baculoviral IAP repeat containing 6)
- BTAF1 (B-TFIID TATA-box binding protein associated factor 1)
- SPAG9 (sperm associated antigen 9)
- PRKRIP1 (PRKR interacting protein 1)
- CALU (calumenin)
- SUCO (SUN domain containing ossification factor)
- PRKDC (protein kinase, DNA-activated, catalytic subunit)
- SDC4 (syndecan 4)
- SREK1 (splicing regulatory glutamic acid and lysine rich protein 1)
- APLP2 (amyloid beta precursor like protein 2)
- SRSF11 (serine and arginine rich splicing factor 11)
- RNMT (RNA guanine-7 methyltransferase)
- TRIP12 (thyroid hormone receptor interactor 12)
- HERPUD1 (homocysteine inducible ER protein with ubiquitin like domain 1)
- LRBA (LPS responsive beige-like anchor protein)
- GARS1 (glycyl-tRNA synthetase 1)
- RBM5 (RNA binding motif protein 5)
- EPRS1 (glutamyl-prolyl-tRNA synthetase 1)
- YTHDC1 (YTH N6-methyladenosine RNA binding protein C1)
- TRA2A (transformer 2 alpha homolog)
- AFF4 (ALF transcription elongation factor 4)
- MON2 (MON2 regulator of endosome-to-Golgi trafficking)
- PIK3C2A (phosphatidylinositol-4-phosphate 3-kinase catalytic subunit type 2 alpha)
- EIF4G2 (eukaryotic translation initiation factor 4 gamma 2)
- MDM2 (MDM2 proto-oncogene)
- UACA (uveal autoantigen with coiled-coil domains and ankyrin repeats)
- FANCI (FA complementation group I)
- SEC24D (SEC24 homolog D, COPII component)
- FAF1 (Fas associated factor 1)
- KIAA1217 (KIAA1217)
- HNRNPC (heterogeneous nuclear ribonucleoprotein C)
- N4BP2L2 (NEDD4 binding protein 2 like 2)
- OLA1 (Obg like ATPase 1)
- MATR3 (matrin 3)
- RBM39 (RNA binding motif protein 39)
- EIF3A (eukaryotic translation initiation factor 3 subunit A)
- WAC (WW domain containing adaptor with coiled-coil)
- TMEM41B (transmembrane protein 41B)
- GIGYF2 (GRB10 interacting GYF protein 2)
- DIAPH1 (diaphanous related formin 1)
- IARS1 (isoleucyl-tRNA synthetase 1)

Decreased expression (100):
GAPDH FAT1 PTMA NDRG1 TMSB10 AHNAK TPT1 S100A10 RPS24 KRT19 FHIT EGR1 HSP90AA1 HSPA5 CENPF PHLDA1 PKM INTS6 H1-0 SCD TXNIP CCND1 ARL6IP1 FTL SLC38A2
MT2A CADPS TUBB MKI67 ZBTB20 SERINC5 RPL31 SUMF1 SLC2A3 PNRC1 KRT18 RPS25 ASPM RPL12 RPL34 SLC12A2 LMNA HMGA2 RPL6 LRRC23 S100A9 LOC112694756 RPS13 TUBB4B RPL35A
EPCAM RPS15 FRMD5 RPS27A TBCA SCLT1 RPL38 FRAS1 HNRNPA2B1 DCBLD2 RHOBTB3 SH3BP4 RPS19 PDE4D CD55 GAS2L3 RGS6 ERRFI1 HNRNPH1 ZBTB7A RACK1 FN1 H1-4 RPL28 HMGB1
IRF2BP2 GPC5 LGALS1 SLCO1B3-SLCO1B7 CCDC146 HNRNPAB HMGA1 BACE2 TKT RPS11 TNRC6B PATJ CALM2 TPI1 RPS23 TUBA1B CALM1 IRS1 ZFHX3 RPLP1 NFIA RPL36AL ZNRF3 SHISA5 SLC16A3
